Organism: Homo sapiens
Source: Enrichr library LINCS L1000 Chem Pert Consensus Sigs
Set type: genes differentially expressed after treatment with a drug or compound
Resource: https://maayanlab.cloud/sigcom-lincs/#/Download

Up-regulated or higher (246):
ABCA8, ACTG2, ADAMTS5, ADCY1, ADH5, ADRB2, AIDA, AKAP8, ANXA11, AOC1, AOX1, AQP3, ASPM, ATP5F1C, BAMBI, BIRC2, BMPR1A, BRCA1, C2CD2, CA2, CALB2, CASP7, CCNF, CCNG1, CD40,
CDC20, CDC25A, CDCA3, CDKN1C, CEACAM1, CENPE, CEP55, CHEK2, CHGB, CLEC2B, COL6A1, COPS7A, COQ8A, CPM, CRYBG1, CTSV, CXCL14, DBN1, DCK, DDX39A, DENND1B, DHRS3, DHRS9, DIP2C, DLD,
DLK1, DMBT1, DMD, DNAJA1, DSCC1, DUSP11, EFHD2, EIF3K, EPB41L4B, ERBB3, ESR1, F3, FAM13B, FAM3C, FBXO3, FOXD1, FOXL2, FOXN3, FST, FZD2, FZD7, GABRE, GABRP, GALNT10, GALNT12,
GALNT3, GBP1, GNLY, GOLGA8A, GPER1, GPI, GPRASP1, GRAMD2B, GRIA2, GRK2, GSTM2, GSTM3, GYS1, HJURP, HLA-DOB, HLTF, HMGA1, HMGN3, HOXB7, HOXC6, HSD11B2, HSPA8, IFIT1, IFIT3, IFIT5,
IFITM3, IRF1, JADE2, KDM5D, KIF14, KIF20A, KLHDC8A, L1CAM, LAMP5, LAP3, LASP1, LCP1, LEFTY1, LGR4, LMNB1, LRP8, LY6E, MAGEA3, MAMLD1, MAOB, MAPK13, MATN2, MBOAT7, MCL1, MDN1,
MECOM, MICB, MKNK1, MMP9, MOCS2, MT1E, MT1F, MT1G, MT1H, MT2A, MUC16, MUC4, MYBL1, MYBL2, NAV3, NCALD, NDRG1, NMI, NRP1, NT5E, NTRK2, OBSL1, ORC1, OSR2, OXA1L,
PARP12, PCMTD2, PCOLCE, PCSK1, PDE8A, PDGFRA, PDZRN3, PER3, PI4KA, PITX1, PLEKHJ1, PLK1, PLXNA1, PODXL, POLE2, POLR2I, PPIP5K2, PPP1R13B, PPP1R16B, PPP1R1A, PRAME, PRKAR2B, PRKD3, PRR13, PSMB9,
PTTG1, RAB25, RBMS1, REG3A, REV3L, RHOBTB3, RNF4, RPL10, RPL39L, RPS4Y1, RPS6KA1, RPS6KA2, S100A10, S100B, SCGB1D2, SCGB2A1, SEPHS1, SERPINE2, SFRP1, SLC25A5, SLC26A2, SLC35A3, SLC35E2B, SLC39A8, SLC4A4,
SMAGP, SMARCA2, SNED1, SOX10, SP140, SP140L, SPATS2L, SPDL1, SPIB, SPTAN1, SST, STAR, SUSD4, TDP1, TESK1, TFF3, TGFB1, TGFBR3, TIMM22, TKTL1, TLK2, TMEM131, TMEM14A, TMEM168, TMX4,
TNC, TOP2A, TP53BP2, TRH, TRIM2, TRMT2B, TUBB, UBE2J1, UNC13B, VLDLR, VPS28, VTCN1, WFDC2, WNT5A, XPO1, ZC3HAV1, ZFPM2, ZMYM3, ZNF207, ZNF395, ZNF652

Down-regulated or lower (242):
PSPH CD93 BEX1 F5 FCGR2B ACAT1 GPR183 ADGRG6 LDLRAD4 PPP1R15A HP APOC1 DNM1L DEPP1 CRYAB PTPRD P4HTM APOLD1 BGN GUCY1A1 FGB ST6GALNAC2 PIP FHL1 TLR4
ZMYM2 LST1 C5AR1 CYB5R3 CCND2 ZNF593 DACH1 ALCAM PBX3 STK38L CXCR4 SPRY1 TMOD1 KLK2 FABP7 TIMM17B CXADR UGDH CD36 FKBP1B EDEM1 AP1S2 HPSE SELL RARRES2
CCDC86 CCDC88A DUSP5 BCAM TMSB15A GNAI1 RRN3 NUP58 RND3 SOX11 ACSL1 ATP6V1D TBX3 CPVL RNF187 CLEC7A CD1E NNMT YBX3 BCL2L1 FGG INSR PDZK1IP1 ASPN PDGFC
NAMPT GOLT1B OPN3 FOSL2 PLA1A TAL1 SLC19A2 AGR2 CDC34 LBH ID4 COL11A1 MS4A4A SLC7A11 CD300A INPP4B CCNA1 CD9 MAFB HSD17B12 PXDC1 GPX1 RDH11 SDS HMOX1
LY86 KYAT3 ARL4A ABAT ARG2 GPX4 NSG1 MYO5C FCGR2C TRAPPC3 FADS2 HEBP1 ACTN1 SOX9 LY96 CTH DNAJB2 PKIG VCAN RRAS S100A7 PRKCB NEK9 NUCB2 TNFRSF12A
NUDT9 DCT DIAPH2 PLIN2 TREM1 GTF2IRD1 UPP1 SNAPC1 BEX4 PHLDA2 METRN CHIC2 ABHD6 PLK2 SNX7 GUCY1B1 ATF3 POMZP3 CHN2 CTSS CPA3 CLU RTN3 CLDN1 CD163
SNCA PIEZO2 SPOCK1 NFIB STEAP1 MMP1 CD52 KRT7 JADE3 CLGN RAB38 FAR2 ARL8B SERPINB9 ARHGAP29 MAFF AOPEP AQP9 DHCR24 FGL1 UGT2B28 IRF6 KRT23 P4HA1 FOSB
TSPO FAM110B LTA4H F13A1 CWH43 BCHE DCLK1 AHSG RAD23B LUM CRTAC1 TDO2 CES1 CDH2 CNN3 ZBED2 JAG1 EFNB2 AZGP1 PACSIN2 RHOB FBXO11 CYP2E1 GEM CST1
BMP4 ITFG1 AIF1 CXCL13 RNF167 GPX2 CEP57 CCL18 SLC1A1 LIMCH1 HLA-DQA1 TMEM45A FPR1 GABARAPL2 EREG IER5 PXMP2 MSLN GATA2 MACROD1 MIPEP QPCT MCTP1 MSMB PGF
NR2F1 ADGRG2 ERBB2 MCOLN1 XPO7 ALDH2 FNTA TBC1D15 GADD45A YIPF6 FHIT COCH NCF2 GPX3 AREG MEAF6 KLK3

Gene set: Phenacetin
